# Map2k4 knockdown mouse GSE19091 sample 2044

Organism: Mus musculus
Source: Enrichr library Gene Perturbations from GEO
Set type: genes differentially expressed after knockdown, knockout, mutation or overexpression of the named gene
Resource: http://www.ncbi.nlm.nih.gov/geo/

Up-regulated or higher (313):
2410006H16Rik, 2810001A02Rik, 3110073H01Rik, 9130401M01Rik, Aco2, Acsl4, Aimp1, Aldh1l2, Alyref2, Amfr, Amotl2, Anapc16, Ank, Antxr2, Ap2m1, Arf1, Arhgap6, Asns, Atf1, Atf4, Atf5, Atp5pd, Atp6ap2, Atp6v1c1, Avpi1,
Banf1, Basp1, Bgn, Birc5, C1qbp, Cav1, Cbx6, Ccn2, Cct5, Cd24a, Cd99, Cdkn2b, Cebpb, Chac1, Chchd1, Chchd10, Chmp6, Chrac1, Chsy1, Cisd1, Cks1b, Cks2, Clic4, Clptm1l, Cltc,
Cnih1, Col18a1, Col8a1, Cox14, Cox6a1, Cox6c, Cpe, Cryzl1, Csf1, Csn3, Cstb, Cth, Ctps1, Ctrb1, Cyb5r1, Cyc1, D030056L22Rik, Dad1, Dazap2, Dcaf13, Ddit4, Ddx3x, Ddx3y, Degs1, Derl1,
Dusp4, Edf1, Eef1e1, Efr3a, Eftud2, Eif1, Eif3d, Eif3g, Eif4a1, Eif4ebp1, Eif5a, Emc6, Emp3, Eno1b, Eno3, Eprs1, Erdr1x, Fam120a, Fasn, Fn1, Fnta, Ftl1, Gabarap, Gadd45a, Ghitm,
Gm10221, Gm12191, Gm13430, Gm3150, Gm8096, Gm8203, Gm9790, Gnpnat1, Got1, Gps1, Gpx4, Gpx8, H2ac23, H2bc13, Hax1, Hccs, Hint1, Hmga1b, Hmgn3, Hnrnpab, Hsd11b1, Hspa9, Dap, Iars1, Ifitm2,
Ifrd1, Igfbp3, Igfbp4, Igfbp7, Insig1, Bri3, Jpt1, Krt19, Krt7, Krt8, Krt80, Krtcap2, Laptm4b, Larp1, Ldha, Leprotl1, Lgals1, Lgals3, Lonp1, Lratd2, Lrrc58, Lrrc59, Lyrm4, Magohb, Mcts1,
Mdh2, Med30, Mei4, Mettl9, Mgst2, Mid1ip1, Mif, Mir100hg, Mpc1, Mrpl12, Mrpl13, Mrpl22, Mrpl32, Mrps17, Mrps30, Mt1, Mt2, Mthfd1l, Mthfd2, Mybbp1a, Mycn, Naa38, Naf1, Ndrg1, Ndufaf2,
Ndufb11, Ndufb9, Ndufs2, Ndufs6, Nedd8, Nfe2l1, Ngdn, Nhp2, Nme1, Nme2, Myc, Nploc4, Nsun2, Nudcd2, Nupr1, Oaz1, Oaz1-ps, Pabpc1, Pacsin2, Pak1ip1, Pcbp2, Pck2, Pdcd6, Pdcl3, Pfn1,
Pgam1, Pgk1, Phf5a, Phgdh, Pim3, Pkm, Pla2g4a, Pno1, Ppic, Ppp1r15a, Prelid1, Prkar1a, Prl, Prpf8, Psat1, Psmb3, Psmb5, Psmb6, Psmc2, Psmc5, Psme2, Psph, Pttg1ip, Pycr2, Rab28,
Rab34, Rab5c, Rad21, Rars1, Reep6, Rexo2, Rhbdd1, Rnaset2b, Rnf187, Rpl19, Rpl22l1, Rpl27, Rps11, Rps19bp1, Rps23, Rps27a, Ruvbl2, S100a4, S100a6, Sars1, Sat1, Scarb2, Scd1, Scpep1, Scrib,
Sec61g, Septin9, Serpine1, Serpinh1, Sfxn1, Spp1, Sh3bgrl, Shmt2, Slc12a2, Slc25a5, Slc38a2, Slc3a2, Slc7a5, Smdt1, Snai2, Snap47, Snhg8, Snrpa1, Snu13, Sqstm1, Stbd1, Steap1, Stx7, Sumo2, Tab2,
Taf9, Tars1, Tcea1, Me1, Tcim, Timm13, Timm17a, Timm23, Tm4sf1, Tmem126a, Tmem14c, Tmem176a, Tmem176b, Tnfrsf12a, Tnip1, Tomm22, Trappc10, Trib3, Tspo, Tuba1a, Tuba1b, Ubald2, Ubb-ps, Ube2g1, Uqcrfs1,
Uqcrq, Vat1, Vdac1, Vdac2, Vdac3, Vegfa, Vim, Vps28, Washc5, Wdr45b, Yaf2, Ywhae, Zbtb18

Down-regulated or lower (287):
Impdh2, Naa20, Ndufv2, Ddr1, Ly6a, Fkbp3, Ubxn2a, Bub1, Cpne1, Mdk, Myl6, Rpn1, Arhgap11a, Eml3, Spint1, Snx6, Psmd8, Tmem71, Zfp217, Mia2, Mpzl2, Tmprss11e, Eif2s2, Fnbp1l, Cd81,
Sec61b, Jund, Acadm, Hspa8, Mettl28, Rab10, Rps3a1, Cfdp1, Tex10, Pdia3, Rnf38, Padi4, Tmc4, Cdk8, Bag1, Rps27rt, Dnaja1, Rps19, Hspb1, Snrpg, Rab25, BC094435, Anxa1, Rab11fip5, Romo1,
Cse1l, Smim15, Hpf1, Fam98b, Srsf5, Camk2n1, Ell3, Ywhah, Cnn2, B4galt1, Msh6, Atp5mf, Hnrnpa3, Prps1l3, Tcp1, Cat, Esrp1, Nop10, Idh3b, Stard10, Gpsm3, Klk8, Sdc4, Ppp1ca, Chmp5,
Laptm4a, Mapre1, Cldn3, Capg, Tceal9, Rhob, Stmn1, Swi5, Srp14, Gstm5, Erbb3, Ptprf, Ly6c1, Cdh1, Tecr, Rps16-ps2, Rps21, Oser1, Psma7, Lpp, Atp6v0e, Crip1, Atp5mk, Emp2, Ier3,
Serf2, Prkg2, Fat1, Rpl35, 1110002E22Rik, Ezh2, S100a11, Eif3m, Pxdc1, Vcp, Rpl14-ps1, M6pr, GM20253, Plau, Prkci, Cd9, Emg1, Calr, Tmsb4x, Gsn, Clu, Rpl14, Tpm4, Plcb3, Gm2a,
Ap3s1, Pcolce, Cldn7, Capn2, Perp, Pigf, Marcksl1, Dag1, Arl2bp, Naca, Rbpj, Tpra1, GM19558, Mal, Sorcs2, Pdcd4, Tgm2, Map1lc3a, Tpd52l1, Tsen34, Ezr, Calm2, Baz1a, Tpm2, Gm4076,
Gm14419, Dstn, Ywhab, Gm5526, Neat1, Rplp2, Adnp, Txn1, Aprt, Rnf128, Zbtb32, Dync1i2, Immp1l, Cadm1, Wfdc2, Phlda1, Psma3, Tubb5, Prdx5, Gm12481, Rheb, Hsd17b12, Pcnp, Ilk, BC029722,
Ddah2, Hsp90ab1, Cyba, Ube2r2, Egr1, Ehd4, Mir682, Ctsd, Gdf1, Pkp1, Cst3, Pygb, Prss22, Klhl9, Ppdpf, Hdac1, Zranb2, AI661453, Cbx3, Fbxo2, Rdh10, Msln, Hmgn2-ps1, Shtn1, Slc25a24,
Sptan1, Sdcbp2, Cox7a2l, Ciao1, Tjp2, Eif3j1, Sf3b6, Fkbp1a, Mlf2, Atoh8, Rab2a, Dusp1, Pls3, Htra1, Tsc22d1, Cdc42ep3, Procr, Pmp22, Cysrt1, Srsf6, Set, Lsm14b, H3f5, Npnt, H2az2,
Rpl31, Ipo5, P4ha2, Asah1, Pigp, Id2, Gm10268, Odc1, Cdk5rap1, Cldn6, Cotl1, Nsfl1c, Ppbp, Rad51, Ret, Rps18-ps6, Mapk13, Drap1, Eif4a2, Adam9, Hsp90b1, Phlda2, Snx5, Abcc4, Pcna,
Tspan1, Eif3a, Ube2c, Dynll1, Bsg, Vapa, Pard6b, Srp54a, Smagp, Crip2, Txnip, Atp5f1e, Rpl22, Uchl3, Pcmtd2, Uqcrh, Mki67, Gng10, Actn4, Arl3, Ddb1, ADSS, Ergic3, S100a14, Gstp1,
Gm6788, Plscr2, Ppp1cc, Gm11847, Tmem230, Nckap1, Tmem87a, Qars1, Lmo7, Dynlrb1, Tmco1, Epcam

Study: GSE19091
